Set: CPC019 PC3 6H-BRD-K35424586-10.0
Species: Homo sapiens
Database: Enrichr library LINCS L1000 Chem Pert
Set type: genes differentially expressed after treatment with a drug or compound
Resource: https://clue.io/

Up-regulated or higher (71):
ACAA1, ADH5, ALG12, AOAH, APBA1, APOE, ARHGAP19, ARHGAP28, ARHGEF3, ARIH1, ASMTL, ATF1, ATG12, ATXN2L, BEX4, C10orf95, C5, CA4, CACNA1I, CARMIL1, CCL5, CEP72, CLEC4A, CLN8, CPNE6,
CRTC3, CRY2, DCAF11, DICER1, DKK3, DLEC1, DMWD, DNAI2, DPM2, EHMT1, EIF1AX, EPOR, ESYT1, ETAA1, FAM149B1, FAM153A, FBXL12, FBXO9, FRMPD1, FUT9, GBE1, GFPT2, GPR22, GYPA, GYS1,
H2BC8, H4C4, HCN2, HDAC6, HEMK1, HNRNPH3, HSD17B11, LRPAP1, MTERF3, NEUROG3, NNT, NOS3, NOTCH1, OR2B2, PLS1, PTK2B, REEP5, SKIC2, SLC14A2, SMNDC1, ZNF148

Down-regulated or lower (12):
- ALDH18A1 (aldehyde dehydrogenase 18 family member A1)
- ATP2B2 (ATPase plasma membrane Ca2+ transporting 2)
- EED (embryonic ectoderm development)
- GUCY1B2 (guanylate cyclase 1 soluble subunit beta 2 (pseudogene))
- LYRM1 (LYR motif containing 1)
- MAPKAPK2 (MAPK activated protein kinase 2)
- MELK (maternal embryonic leucine zipper kinase)
- SMYD3 (SET and MYND domain containing 3)
- TERF2IP (TERF2 interacting protein)
- UBE2L6 (ubiquitin conjugating enzyme E2 L6)
- ZXDB (zinc finger X-linked duplicated B)
- ZXDC (ZXD family zinc finger C)
